BRD-K03371390_7-fluoro-6-methoxy-2,3,4,9-tetrahydro-1H-pyrido[3,4-b]indol-1-one KLK-40_A375_6.0_h_10.0_um
Homo sapiens, Harmonizome dataset LINCS L1000 CMAP Signatures of Differentially Expressed Genes for Small Molecules

Set type: small molecule perturbation
Association: gene-small molecule associations by differential expression of gene following small molecule perturbation
Measurement: gene expression by L1000 assay

Increased expression (57):
1060P11.3 ABL1 ADIRF ARHGAP29 ASPN BBX CAP2 CETN2 CFB CLU COL4A5 COL4A6 CPB1 CTTN CYP4B1 DDR1 EDNRA ESR1 FRZB GABRP GALC GALNT1 GATA6 GULP1 HSPB8
IFI27 IFITM1 IGHMBP2 IL1R2 ITGA8 KRT19 LRRC17 MAPK1IP1L MB MDK MICAL2 NAT1 NFIB NOL3 PCOLCE2 PFN2 PLAAT4 PLAGL1 PLN PSMD10 PTN RRAD SCGB1A1 SELENBP1 SIK1
SMAD7 SUB1 TM4SF1 TMOD1 VTCN1 XIST ZFPM2

Decreased expression (35):
- RTN2 (reticulon 2)
- TXNIP (thioredoxin interacting protein)
- NDRG1 (N-myc downstream regulated 1)
- DUSP6 (dual specificity phosphatase 6)
- KDM5D (lysine demethylase 5D)
- LAMB1 (laminin subunit beta 1)
- VCAN (versican)
- SYPL1 (synaptophysin like 1)
- MAOA (monoamine oxidase A)
- EDNRB (endothelin receptor type B)
- SPARC (secreted protein acidic and cysteine rich)
- CCL20 (C-C motif chemokine ligand 20)
- MTSS1 (MTSS I-BAR domain containing 1)
- SERPINE2 (serpin family E member 2)
- DDX3Y (DEAD-box helicase 3 Y-linked)
- DCN (decorin)
- EIF1AY (eukaryotic translation initiation factor 1A Y-linked)
- PHLDA1 (pleckstrin homology like domain family A member 1)
- ASRGL1 (asparaginase and isoaspartyl peptidase 1)
- CDH2 (cadherin 2)
- SGK1 (serum/glucocorticoid regulated kinase 1)
- TLK2 (tousled like kinase 2)
- KLF4 (KLF transcription factor 4)
- PHLDA2 (pleckstrin homology like domain family A member 2)
- SERPINF1 (serpin family F member 1)
- TMEM176B (transmembrane protein 176B)
- SNX10 (sorting nexin 10)
- PLOD2 (procollagen-lysine,2-oxoglutarate 5-dioxygenase 2)
- SNCA (synuclein alpha)
- TBC1D4 (TBC1 domain family member 4)
- LEF1 (lymphoid enhancer binding factor 1)
- RPS4Y1 (ribosomal protein S4 Y-linked 1)
- TIMP3 (TIMP metallopeptidase inhibitor 3)
- CYP1B1 (cytochrome P450 family 1 subfamily B member 1)
- NRIP1 (nuclear receptor interacting protein 1)
